Organism: Homo sapiens
Source: Harmonizome dataset CMAP Signatures of Differentially Expressed Genes for Small Molecules
Set type: small molecule perturbation
Association: gene-small molecule associations by differential expression of gene following small molecule perturbation
Measurement: gene expression by microarray

Increased expression (99):
ACOT11 ACSL1 ADORA3 AP3D1 AREG ATF6B BAZ2A BGN CANT1 CASP2 CASP4 CD163 CD1D CHAF1A CHST5 CIITA CPD CUL5 CXCR4 DLK2 DUS2 E2F4 EFL1 EGR4 ELMO2
FASTK FKBP5 FLT3 GABPB1-IT1 GANAB GIT1 GLUL GRK6 H1-2 H4C3 HADHA IGFBP7 IKZF1 IL13RA1 IL1R2 IRAK3 IRS2 ITFG2 ITSN1 KCNH2 KLF9 KRT18 KRT38 MAP4K4 MED20
MFGE8 MRPL12 NBEAL2 NCF1C NFAT5 NFKBIA NFX1 NXPH3 P2RX5 PCSK1N PCSK7 PER1 PIDD1 PLIN2 POR PPP1R10 PREP PRKAB1 RASSF4 RCOR3 RECQL4 RLIG1 RPAP2 SALL2 SAMSN1
SCYL3 SDC2 SEMA4D SERINC5 SLC27A5 SMAD3 SMPD2 SRCAP ST14 STK17B TAF12 TCAF1 TMEM127 TMT1A TNFAIP3 TNXB TRA TRPM3 TSC22D3 TXNIP UPF1 USP20 ZBTB40 ZNF783

Decreased expression (99):
- A1CF (APOBEC1 complementation factor)
- ACADM (acyl-CoA dehydrogenase medium chain)
- ACTL6A (actin like 6A)
- ACYP1 (acylphosphatase 1)
- ADAM9 (ADAM metallopeptidase domain 9)
- ANKRA2 (ankyrin repeat family A member 2)
- ARFGAP3 (ARF GTPase activating protein 3)
- ARL5A (ARF like GTPase 5A)
- ATP8B1 (ATPase phospholipid transporting 8B1)
- B3GNT1
- BCORL1 (BCL6 corepressor like 1)
- BTNL3 (butyrophilin like 3)
- C11orf68 (chromosome 11 open reading frame 68)
- C1orf174 (chromosome 1 open reading frame 174)
- CARM1 (coactivator associated arginine methyltransferase 1)
- CCL2 (C-C motif chemokine ligand 2)
- CD38 (CD38 molecule)
- CETN3 (centrin 3)
- CHRNA2 (cholinergic receptor nicotinic alpha 2 subunit)
- CHRNB2 (cholinergic receptor nicotinic beta 2 subunit)
- CHST2 (carbohydrate sulfotransferase 2)
- CKAP2 (cytoskeleton associated protein 2)
- CLK1 (CDC like kinase 1)
- CNOT6 (CCR4-NOT transcription complex subunit 6)
- CPOX (coproporphyrinogen oxidase)
- CRYBB2P1 (crystallin beta B2 pseudogene 1)
- CSGALNACT2 (chondroitin sulfate N-acetylgalactosaminyltransferase 2)
- DAPP1 (dual adaptor of phosphotyrosine and 3-phosphoinositides 1)
- DCPH1 (damage control phosphatase 1)
- DIXDC1 (DIX domain containing 1)
- DYNC1LI1 (dynein cytoplasmic 1 light intermediate chain 1)
- ECM1 (extracellular matrix protein 1)
- ERCC5 (ERCC excision repair 5, endonuclease)
- FAM13B (family with sequence similarity 13 member B)
- FBXO5 (F-box protein 5)
- GCA (grancalcin)
- GINS4 (GINS complex subunit 4)
- GPR137B (G protein-coupled receptor 137B)
- GPR18 (G protein-coupled receptor 18)
- GPR27 (G protein-coupled receptor 27)
- IL1B (interleukin 1 beta)
- KCNN4 (potassium calcium-activated channel subfamily N member 4)
- KCTD15 (potassium channel tetramerization domain containing 15)
- KIAA0232 (KIAA0232)
- KIF3B (kinesin family member 3B)
- KLF10 (KLF transcription factor 10)
- LRRC40 (leucine rich repeat containing 40)
- MAD2L1 (mitotic arrest deficient 2 like 1)
- MAEA (macrophage erythroblast attacher, E3 ubiquitin ligase)
- MCTP1 (multiple C2 and transmembrane domain containing 1)
- MEAF6 (MYST/Esa1 associated factor 6)
- MRPL19 (mitochondrial ribosomal protein L19)
- MUC3A (mucin 3A, cell surface associated)
- NAA50 (N-alpha-acetyltransferase 50, NatE catalytic subunit)
- NAP1L4 (nucleosome assembly protein 1 like 4)
- NFS1 (NFS1 cysteine desulfurase)
- NIP7 (nucleolar pre-rRNA processing protein NIP7)
- OSTM1 (osteoclastogenesis associated transmembrane protein 1)
- OVGP1 (oviductal glycoprotein 1)
- PAFAH1B3 (platelet activating factor acetylhydrolase 1b catalytic subunit 3)
- PELI2 (pellino E3 ubiquitin protein ligase family member 2)
- PIBF1 (progesterone immunomodulatory binding factor 1)
- PIGN (phosphatidylinositol glycan anchor biosynthesis class N)
- PIKFYVE (phosphoinositide kinase, FYVE-type zinc finger containing)
- PNOC (prepronociceptin)
- RAD51AP1 (RAD51 associated protein 1)
- RIC8A (RIC8 guanine nucleotide exchange factor A)
- RPAP3 (RNA polymerase II associated protein 3)
- RPRD2 (regulation of nuclear pre-mRNA domain containing 2)
- SCMH1 (Scm polycomb group protein homolog 1)
- SEH1L (SEH1 like nucleoporin)
- SHTN1 (shootin 1)
- SLC16A10 (solute carrier family 16 member 10)
- SLC27A3 (solute carrier family 27 member 3)
- SLC35H1 (solute carrier family 35 member H1)
- SLC39A1 (solute carrier family 39 member 1)
- SLC50A1 (solute carrier family 50 member 1)
- SPC25 (SPC25 component of NDC80 kinetochore complex)
- SREBF1 (sterol regulatory element binding transcription factor 1)
- STAU2 (staufen double-stranded RNA binding protein 2)
- TJP2 (tight junction protein 2)
- TMEM135 (transmembrane protein 135)
- TMEM184B (transmembrane protein 184B)
- TMEM267 (transmembrane protein 267)
- TNF (tumor necrosis factor)
- TRAPPC11 (trafficking protein particle complex subunit 11)
- TSEN2 (tRNA splicing endonuclease subunit 2)
- TSPAN32 (tetraspanin 32)
- TSR2 (TSR2 ribosome maturation factor)
- TTF2 (transcription termination factor 2)
- UBA3 (ubiquitin like modifier activating enzyme 3)
- WASHC3 (WASH complex subunit 3)
- WDR82 (WD repeat domain 82)
- WT1-AS (WT1 antisense RNA)
- XAF1 (XIAP associated factor 1)
- XBP1 (X-box binding protein 1)
- ZNF189 (zinc finger protein 189)
- ZNF529 (zinc finger protein 529)
- ZNF8 (zinc finger protein 8)

Gene set: triamcinolone-1395
